# Treatment Melanoma Lines Ccg-222740 GSE134320 1

Organism: Homo sapiens
Source: Enrichr library RNAseq Automatic GEO Signatures Human
Set type: genes differentially expressed between conditions of a GEO RNA-seq study

Up-regulated or higher (250):
ABCB4, ABHD17B, AC022182.2, ACAT1, ACSL5, ADPRM, AGAP9, AGTPBP1, AKAP12, AKR1A1, ALMS1, AMIGO1, ARFIP2, ARID3B, BABAM2, BTBD10, BUB1B, C19orf48P, C1QBP, C2orf68, C8orf88, C9orf40, C9orf85, CACHD1, CARS1,
CCDC22, CCNG1, CCNH, CENPH, CENPP, CEP78, CFAP44, CHEK1, CHRNA7, CLTA, COPS3, COQ10A, COX10, CSTF2T, CTC1, CTDNEP1, CTNNAL1, CYB5D1, CYP2J2, DCAF16, DDX19A, DGKE, DHFR, DIPK2A, DMAC1,
DMAP1, DNAAF4, DNAJC7, DNLZ, DPM1, DSG2, EBNA1BP2, ECSIT, EIF2A, EIF3M, EIF4A1, EIF4B, EIF5A, EIF5B, EIPR1, ELAC2, EPB41L4A, EXO5, EZR, FAF1, FBLN7, FMR1, FOXD4, FRG1, FUNDC2,
FXN, FXR2, GAPVD1, GATD1, GDPD5, GKAP1, GMPS, GNAI3, GNG5, GOLGA8B, GPBP1L1, GPR63, GRPEL2, HINFP, HMGA2, HMGN3, HNRNPA1, HNRNPA1L3, HROB, HTATIP2, HTATSF1P2, IARS1, IFI27L1, IKBKG, IPO5P1,
IPPK, ISOC1, ITGB3BP, JADE1, KBTBD8, KCNK13, KIAA1191, KNSTRN, KRT10-AS1, KYAT1, LHX6, LIG1, LRRC75A, LTA4H, MAGI1, MAP3K13, MAP3K9, MARCHF8, ME1, MFAP1, MIS12, MKNK1, MND1, MORC2, MPP1,
MRPS22, MRPS9, MSH6, MVB12A, MYG1, MYO19, NAA15, NAA35, NAP1L1, NASP, NCAPG, NCBP1, NELFE, NOA1, NOL10, NOL7, NOL8, NOP56P1, NPM1, NUDT16, NUP88, ORC1, ORC4, OSTF1, PABIR1,
PAICS, PARP11, PCED1B, PDLIM3, PELP1, PFDN6, PHF23, PKD1P5, PLAAT3, PLK4, PMPCA, POLD1, PPIH, PPM1G, PPP4R4, PRDX1, PRIM2, PRPF38A, PRPF8, PSMB6, PSMC4, PSMD6, PSME4, PSMG1, PUM3,
RAB24, RABEP1, RAMAC, RANGAP1, RANGRF, RARS1, RAVER2, RBM11, RCC1, RCL1, RFK, RNF167, RNF214, RP11-109L13.1, RP11-23J9.7, RP11-423H2.1, RPL23, RPL26, RPL27A, RPL3, RPL35, RPS15, RPS25, RPS6, RPUSD4,
RUBCN, SENP3, SH3BGRL2, SLC25A10, SLC39A8, SLC9B2, SLX9, SMARCA2, SMYD4, SPAG8, SPATA2, SPATA24, SPDL1, SURF2, SUV39H1, TAF15, TCF4, TEX10, TIMM17B, TIMM22, TMEM69, TMEM74, TOE1, TPRKB, TRAPPC1,
TSR1, TSR2, TSTD2, TTC14, TTC31, UBA52, UBAC1, URM1, USP33, UTP11, UTP3, VCF2, VPS13A, VPS26B, WRAP53, YWHAE, ZBTB44, ZFP69B, ZFYVE9, ZNF248, ZNF367, ZNF512, ZNF594, ZNG1A, ZRANB2

Down-regulated or lower (249):
ABCA1, ABHD17C, ACSS1, ACTA2, ADSS1, AKT3, AL049829.1, ALG11, AMZ2, ANGEL1, ANO6, APOC1, ARHGAP4, ARHGAP42, ARHGEF40, ART3, ATP8B2, B4GALT6, BP-21264C1.1, BTBD16, C14orf132, C1R, CABLES2, CADPS, CAMKK2,
CBX8, CCDC8, CD200, CD99L2, CDIPT, CEL, CELSR1, CEMIP, CEP170, CERT1, CFAP20DC, CHRM1, CMB9-22P13.1, COL14A1, COL5A3, CRELD1, CRYAB, CTDSP2, CTSK, CTXND1, CYBC1, CYP51A1, DCAF11, DHH, DIRAS1,
DLX2, DNAH1, DNAJC10, DUSP2, EDEM2, EGR3, ELF1, ENDOD1, ERG28, ERN1, ESYT2, EVA1A, EXOC8, F12, FAM43A, FAM78B, FAP, FBXO27, FKBP14, FKBP9, FN3KRP, FNDC3A, FOXO1, FRMD8, FURIN,
GALNS, GALNT1, GALNT11, GALNT2, GASK1B, GCHFR, GDF11, GFOD3P, GNG2, GPC3, GPD2, GPER1, GPR19, GSE1, GSTM3, HELZ, HGSNAT, HK2, HMGCR, HSPB2, HSPB2-C11orf52, HTRA1, HYCC1, IFT27, IL17D,
IQANK1, IRS2, ISOC2, ITM2B, ITPRID2, KATNAL2, KAZALD1, KCNIP3, KCTD1, KCTD15, KCTD18, KDELR3, KIF16B, KIRREL1, KLF12, KLF9, KRABD5, LAG3, LAMA5, LAPTM4B, LGALS8, LHFPL2, LIMK2, LIPA, LNX2,
LPCAT2, LRCH1, LRP1, LRP12, LRRC74BNL, LRRC75B, LRRTM4, MATK, MBTPS2, MDFIC, MEIS3, MIB1, MIMS1, MMP1, MOSPD2, MRAS, MTR, MYCBP2, MYO9A, NAB2, NBEA, NES, NEURL2, NFE2L2, NNT,
NOVA2, NPAS3, NR4A2, NT5DC3, NTNG2, OGFRL1, OLFM2, OPRL1, OS9, P2RX6, P3H2, PCDHA11, PCDHB2, PCDHGA12, PCSK1N, PEX6, PITPNC1, PLPP7, PNMA8A, PON2, PPM1N, PRIMA1, PRKCE, PRSS33, PSKH1,
PTPRH, PYGB, RAB3D, RAP2A, RARG, RBMS1, RCBTB2, REEP6, RELCH, RHBDF2, RNF43, ROBO1, RP11-1281K21.1, RPTOR, SACK1H, SAMD14, SDSL, SEPTIN9, SERINC5, SGK1, SHC2, SLAIN1, SLC22A17, SLC26A6, SLC2A13,
SLC30A10, SMG1P1, SNAP25, SNTB1, SNX18P12, SNX18P13, SNX18P26, SOCS2, SOX4, SPATA13, SPATS2, SPON2, SPRY2, STMN3, STRIP2, SUN1, TBCD, TBX2, TCAM1P, TF, TGDS, THBS4, TIMP2, TK2, TMED10,
TMEM178B, TMEM205, TMEM219, TMEM231, TMEM87B, TOX, TRAPPC6A, TUBB3, UNC13A, VGF, VWA1, WARS1, WDFY1, WDR26, WDR7, ZBTB14, ZDHHC1, ZEB2, ZMYM5, ZNF217, ZNF219, ZNF34, ZNF536, ZNF688

Study: GSE134320
